Gene list: CPC008 HEPG2 6H-BRD-K08640787-10.0
Species: Homo sapiens
Database: Enrichr library LINCS L1000 Chem Pert
Set type: genes differentially expressed after treatment with a drug or compound
Resource: https://clue.io/

Up-regulated or higher (22):
ANXA11 ADGRB1 AKAP1 IL6ST DNAH3 CIB2 BAHD1 IFNA2 KLK8 AK5 ASMT ASAH1 ATXN7L1 LHCGR BUB1 BMP7 HLF DPM2 HLTF AHCYL2 CELF2 B4GALT4

Down-regulated or lower (36):
ABCF2 APRT ARHGAP33 BICD2 CAPN10 CD44 CDC45 CHRD COPZ1 COX11 CREBZF CRYGB DTX2 EPB41L1 FEV FOXM1 FPR2 FST FUBP1 HBB HSPA1A ID4 IFNA21 IL1B IPO7
ITIH4 JPT2 MSX1 NPBWR2 PCBD1 RBKS RITA1 TRIB3 WASHC4 ZWINT ZXDC
